# Mouse retina 10 days vs 60 days GDS2936 aging:254

Organism: Mus musculus
Source: Enrichr library Aging Perturbations from GEO
Set type: genes differentially expressed between older and younger samples
Resource: http://www.ncbi.nlm.nih.gov/geo/

Up-regulated or higher (311):
Psap, Entpd4, Ctsf, Fdft1, Ssbp4, Rap1gap, Eno2, Jmjd6, Vamp8, Cnbp, Tulp1, Guca1a, Kcnab2, Cpe, Pptc7, Itm2b, Gpi1, Faah, Use1, Sgk1, Ca14, Cerk, Eef1a2, Gnat1, Egln1,
Rps11, Atp6v0c, Ndufv1, Abhd16a, Grina, Slmap, Dlg1, Sncb, Ptprn, Plk3, Vbp1, Anp32a, Eif2s3x, Nr1d2, Mfge8, Rgs8, Tspan7, Clk1, Crlf3, Hdac5, Stxbp1, Trpc1, Nsf, Eif3g, Atp11a,
Crybb2, Rps16-ps2, Igsf8, Sft2d1, Ier3, Gm3724, Slc4a3, Hspa4l, Drd4, Hsd17b12, Vamp2, Gm10845, Srst, Ca2, Adipor1, Zfp385a, Mt3, Pacsin1, Hspa1b, Dnaaf10, Chgb, Pcbp2, Tac2, Snhg11, Crygc,
Ptgds, Lrba, Chchd10, Kdm3b, Amd2, Sipa1l2, Pfkl, Pde6b, Rap1gds1, Epn1, Prnp, Stard10, Cd59a, Anp32e, Baz1b, Rpl3, Cst3, Aqp1, Uqcrh, Rabac1, Gabarapl1, Prpf8, Gzmm, Tbc1d24, Sqstm1,
Macir, Rps23, Rpl8, Dnm1, Lats2, Pcp2, Zfp960, Ache, Ly6c1, Arl3, Macf1, Sag, Ahcyl1, Rs1, Ppp1cc, Anapc16, App, Necap1, Gad1, Arln, Kcnb1, Ly6a, Ddit4, Csde1, Zwint,
Rplp1, Eif1, Srsf5, Pde6g, Apoe, Alpl, Unc119, Ctsb, Srebf1, Aldoc, Ncdn, Tnfaip3, Rrp1b, Cnga1, Gm11353, Opn1mw, Dnajb2, Arfgap2, Pla2r1, Pkm, Gm15772, Ubl3, Tkt, Nr4a1, Ddt,
Hnrnpm, Atp1b3, Dusp1, Rtn4, Ablim1, Fxyd1, Slc35e4, Pde6a, GM19286, Cryge, Pcsk1n, Crygs, Calb1, Gabrr2, Mid1ip1, Mt2, Egr1, Scg2, Pde6d, Gstp1, Hibadh, Gnat2, Cyth2, Hcls1, Abhd8,
Cacna2d3, H2bc4, Amy1, Fam3c, Gapdh, Pmm1, Rps6ka2, Vtn, Gtpbp2, Thy1, Snap25, Eif1b, Pdc, Usp33, Rdh11, Clptm1, Map4, Tnfsf12, Rnf181, Pfkm, Hprt1, Npc1, Nr1d1, Ralbp1, Psd,
H2ac6, Mast2, Usp2, Peg3, Nomo1, Wbp2, Pgk1, GM19558, Laptm4b, Rho, Ptp4a3, Ociad1, Phf1, Ddit3, Tpi1, Aldoa, Cryaa, Aplp2, Ndrg4, Itm2c, Bri3, Mdh2, Clu, Rom1, Plekhb2, Ap2a2,
Ccndbp1, 1810009A15Rik, Abca4, Pfdn2, Mt1, Ero1a, Aqp4, Kmt2a, Rps27rt, Pkig, Ppa1, Dkk3, Vsnl1, Hk2, Reep6, Psmd4, Hpcal1, Sparcl1, Acadm, Pgam1, Prph2, Tle5, Crygd, Prepl, Adarb1,
Gnb5, Rmdn3, Spop, Hnrnph1, Gnaz, Glul, Rps6, Tspyl4, Cacnb2, Rcan3, Etnk1, Hspa1a, Slc6a6, Impdh1, Pvalb, Cx3cl1, Slc25a25, Cryba1, CYHR1, Sod1, Me1, Cox17, Cdr2, Gm9292, Sbds,
Gm6570, Bsg, Flii, Aatk, Tef, Slc32a1, Agpat3, Abhd14a, Dhrs7, Lima1, Opn1sw, Hnrnph3, Eno1b, Hsp90aa1, Gaa, Pfkp, Dmtn, Gsk3a, Rcvrn, Zfp36l2, Nptn, Calb2, Rogdi, Cog6, Sesn1,
Slc6a9, Guk1, Gas6, Eif4a2, Rhot1, Mcfd2, Rab28, Retreg2, Nop53, Erdr1x

Down-regulated or lower (289):
Tubb2a, Hdac6, Rufy3, Htra1, Mapk6, Basp1, Atp5po, Tmsb4x, Nsa2, Slc35b1, Gnai3, Atxn10, Ppib, Ptma, Cldn5, Nnat, Top1, Cadm1, Arhgef7, Myl12b, Mllt11, Tubb3, Rraga, Rtn1, Ckb,
Tmem229b, Rpl10a, Ppp1r14b, Stmn1, Tuba1c, Oga, Cox6c, Cirbp, Ly6h, Myt1, Dtx1, Elob, Stam, Agrn, Calm1, Atp5mk, Cul4a, Zfp322a, Rps26, Tspan9, Npy, Pias3, Nrtn, Serpinh1, Xpr1,
Id3, Grcc10, Txn1, Laptm4a, Nicol1, Pfn2, Ubb, Eif3c, Srsf6, Pcdhga10, Vopp1, Rps5, Cfl1, Sec61a1, Atp5if1, Dbi, Ptprs, Rnf145, Pisd, Cox7a2, Col4a1, Itpk1, Sox4, Rev3l, Col9a1,
Glo1, Ndufb5, Gnas, Hmgb3, Psmb2, Psmd6, Dynlt1a, Arl6ip1, Akr1a1, Mef2d, Crx, Hbb-b1, Tmem230, Llgl2, Eng, Rack1, Rplp0, Ddah2, Tia1, Hsp90ab1, Hsbp1, Prkab1, H3f3b, Bax, Rps7,
Col4a2, Plcd1, Gng3, Arf5, Rpl6, Snrpg, Capn7, Ctnnb1, Wdr13, Neurod4, Tubb4a, Marcks, C1qtnf12, Pabpn1, Nudt3, Hap1, Plxnb2, Rps15a, Snx4, Actb, Jpt1, Rpl13, Zdhhc16, Ptpro, Ap2m1,
Chd4, Sez6, Sec61g, Pcbp1, Dpysl4, AW549877, Myl12a, Adgrl1, Itgb1, Rps28, Snrpd2, Nav2, Eml5, U2af2, Sppl3, Ssu72, Actg1, Gnb3, Maged1, Sat1, Ndn, Marcksl1, Cask, Rbp1, Jund,
Sparc, Wbp1, Eef1a1, Ptp4a1, Nt5dc2, Prdm1, D430019H16Rik, Tubb5, Ppdpf, Atp5c1-ps, Eif4a3, Gnb2, Trim28, Nedd4, Dctn1, Csnk1d, Atox1, Igf2, Txndc5, Vsx2, Sem1, Jarid2, Atp5mj, Map2, Ybx1,
Ubc, Tmod3, Ywhaz, Rpl41, Tuba1a, Sec13, Mapre1, Ina, Oxct1, Tubb3-ps1, H3f3a, Sdhd, Sec61b, Tdg, Ppia, Ddx39b, Cntn1, Gng5, Tro, Rpl18, Gtf2i, Ddr1, Gm11847, Capza1, Aco2,
Gldc, Epb41, Gabarap, Nisch, Hba-a1, Ctnnd2, Nap1l1, Dynll1, Zc3h14, Cdk4, Crym, Trappc2l, Erh, Mapt, Maged2, Insm1, Cd24a, Nlk, Ppp2r2b, Thra, Ndrg1, Ldha, Nrep, Atf4, Tuba1b,
Meg3, Csnk1e, Surf4, Bin1, Uchl1, Dync1h1, Arf1, Uqcr11, Cox6a1, Pitpnm1, Fabp7, Btg2, Rps2, Vps72, C1qc, Ywhaq, Wdr6, Rpl7a, Crabp1, Rac1, Myo7a, Cox7c, Tpt1, Arf4, Crmp1,
Ptov1, Smpd2, Morf4l2, Plxna2, Hmgn2-ps1, Ptms, Dscaml1, Rpl10, Fscn1, Apbb1, Pabpc1, Mrfap1, Ddb1, Ftl1-ps2, Anapc5, H1f0, Sirt2, Qars1, Rps18-ps6, Selenot, Stmn2, Mlf2, Cdh2, Cnpy2, Pcbp4,
Isl1, Tmsb10, DXErtd242e, Siah1a, Pgm2, Gap43, Stmn4, Kpna3, Midn, Tmem223, Tmem176b, Cdkn1c, Zc3h3, Rpl34

Study: GDS2936
